9hr haloperidol
Rattus norvegicus, Enrichr library TG GATES 2020

Set type: genes differentially expressed in rat or human cells and tissues after a compound
Resource: https://toxico.nibiohn.go.jp/english/

Genes (110):
Gadd45b, Nectin2, Prdm1, Elovl5, Crip2, Apol7a, Slc16a1, Pcf11, Gbp7, Ptprf, Uba7, Sec22b, Tars1, Gars1, Ccdc77, Gpr108, Mgp, Actg1, Hes6, Plek, Nsdhl, Itga1, Psmb10, Ifi27l2a, Fads1,
L3hypdh, Etfbkmt, ZFP750, Dglucy, Maged1, Bcl6, Ifgga2l1, Twnk, Nde1, Coq8a, Tmem38b, Gpr155, Rtel1, Ifit2, Rnf113a2, Cavin3, Acox2, GM14744, Gbp2, Herc6, Dtx3l, Tmem263, Tcea3, LOC102555635, Cars1,
Poteml2, Abcb1a, Mme, Trim36, Abcc2, Klf3, Cxcl12, Nupr1, Ugt2b34l1, Gadd45g, Usp18, Srpx, Inhbc, Nrep, LOC501038, Igtp, Myo1b, Parp9, LOC100910973, Upb1, Timm8a1, Slfn3, Mcm6, Gas6, Faxdc2,
Trak2, Bdh1, Cmtm6, Tmem106b, Abca8, Tnfaip8l1, Adipor2, Coro1a, Ptprc, Myc, Mx1, Ddx60, Papss2, Serpinb9, Wfdc2, Tmed3, Mx2, Serf1, Akr7a3, Slc41a2, Scly, Rnf11l2, Tatdn3, Crem, Abhd5,
Fads2, Aox1, Lin7a, Csrp1, Litaf, Isg15, Hnrnpa3, Hao2, Stac3, Acsl3
